Cholecalciferol-8 mg/kg in CMC-Rat-Heart-1d
Rattus norvegicus, Enrichr library DrugMatrix

Set type: genes differentially expressed in rat or human cells and tissues after a compound
Resource: https://ntp.niehs.nih.gov/drugmatrix/

Up-regulated or higher (319):
Abcc1, Abra, Acsl1, Adamts1, Adipor2, Adora3, Adprs, Adsl, Aifm1, Ak3, Alcam, Anapc11, Anp32a, Anxa1, Apoo, Aqp7, Arf4, Arhgef12, Arl6ip5, Armc10, Atf3, Atp1b1, Atp2b1, Atp5f1a, Atp5f1c,
Atp5f1d, Atp5mc1, Atp5mc3, Atp6v1c1, Baat, Bach1, Bag3, Banf1, Bckdhb, Bfar, Bhlhe41, Bmpr2, C1qc, Cacna2d1, Capn15, Casq2, Cavin1, Cavin3, Ccdc86, Ccl2, Ccnd2, Ccng1, Ccnt2, Cd36, Cd48,
Cdc42, Cdc50a, Cdh13, Cdk11bl1, Cdk19, Cebpd, Cidea, Cisd1, Cisd2, Ckm, Clcn1, Cldnd1, Clic2, Cnot7, Cnot8, Col5a1, Copz1, Copz2, Cox14, Cox6a2, Cox8b, Cpd, Cpne3, Cryab, Cstb,
Ctsd, Cul3, Cxxc5, Cycs, Cyp4b1, Dapk1, Ddc, Ddx24, Ddx6, Depp1, Desi2, Dgat2, Dhrs7c, Dusp2, Dusp7, Eef1b2, Efr3a, Ehd4, Eif3a, Eif5, Emc3, Enc1, Esd, Etf1, Etfb,
Fabp4, Fam111a, Fbxo7, Fhl1, Fitm2, Foxa3, Fth1, Fyttd1, Gabarap, Gadd45a, Galnt2, Gatad2b, Gbe1, Gbp2, Gda, Gdi2, Gfpt2, Glod5, Glul, Gnao1, Gpatch8, Gpcpd1, Gpr21, Gtf2h5, Hadhb,
Hand1, Helz2, Herpud1, Hip1, Hmga2, Hnrnpa1, Hopx, Hrg, Hspb7, Hspe1, Ifit2, Ifit3, Igfbp5, Igfbp6, Ikzf5, Il6st, Inhbe, Ints13, Irf1, Irf2bpl, Irf7, Irf9, Isg20l1, Itm2c, Ivd,
Klf6, Klf7, Klf9, Pnp, Kmt5c, Lamp2, Lcp1, Ldb3, Lgals3bp, Lman1, Lmod2, LOC100910973, LOC120101643, LOC690109, Loxl2, Maf, Mag, Magt1, Map2k1, Map3k12, Med1, Mef2a, Mfap5, Mgat3, Mgp,
Mmp2, Mrpl16, Mrpl18, Mrpl28, Mrpl43, Mrpl45, Mrps35, Msi2, Mtdh, Mxd4, Myadm, Myadml2, Mylk3, Myo9b, Mypn, Ndufb11, Nedd4, Nf1, Nfib, Nlgn2, Npm1, Nptxr, Nrep, Nt5e, Oas1k,
Oxr1, P4hb, Paics, Palm2akap2, Park7, Pcbp1, Pcmtd2, Pdk4, Pdlim3, Pdlim5, Pecr, Pfdn1, Plpp3, Plpp7, Pnpla2, Popdc2, Ppargc1a, Ppp1r18, Ppp2cb, Ppp3ca, Ppp4r3a, Prkaa2, Psma4, Psmd4, Ptp4a3,
Pts, Pxmp4, Qki, Rabl6, Rai14, Ran, Rapgef5, Rasa1, RGD1309362, Rgs5, Rhoa, Rhoc, Rnf166, Rock2, Rpl10, Rpl39, Rpl6, Rpp14, Rps19, Rsad2, RT1-Da, Rtl8a, S100a16, Samd9, Sars1,
Scn4a, Scn7a, Sdhb, Secisbp2l, Serf2, Sert1, Sertad2, Sf3b2, Sgcb, Slc25a30, Slc25a4, Slc6a18, Slc7a9, Sln, Socs2, Spop, Sppl2a, Srgn, Srrm2, Srsf5, St3gal5, Stat2, Stat3, Stmn1, Stmp1,
Stx7, Suclg1, Dst, Tacr1, Tagln2, Tcf4, Tcp1, Tcp11l2, Timm8a1, Timp2, Tmem147, Tmem256, Tnrc6a, Tns1, Tob2, Top1, Tor1aip1, Tpm4, Trappc5, Trim63, Tsc22d4, Tsn, Ttn, Txlnb, Txn1,
Txnip, Tyrobp, Ube2b, Ube2g1, Ube2l6, Ubl3, Usp18, Usp2, Vamp5, Vdac3, Vps51, Wbp1l, Wdr37, Wls, Xirp1, Ybx1, Zbtb7a, Zdhhc20, Zeb1

Down-regulated or lower (281):
Abhd8, Abi1, Acadl, Acadm, Acads, Acox1, Acta1, Actn2, Adam15, Adprhl1, Akr1b1, Akt2, Alas1, Alas2, Amhr2, Anapc5, Ankrd10, Ankrd13c, Ap2m1, Arap1, Arhgap21, Arid2, Asic3, Atp5mc2, Atp5mf,
Atp5pb, Atp5po, Babam2, Bmal1, Bri3, Bsg, Btbd1, C1qbp, Calm2, Cav1, Ccdc141, Ccdc80, Ccn2, Ccni, Cd74, Chchd3, Chpt1, Clns1a, Cltc, Cnot2, Coa5, Col4a1, Copg1, Cops9, Coq3,
Coq7, Cox5a, Cox7a2l, Cox7b, Cpt1b, Crat, Crym, Cs, Csrp3, Ctbp1, Cuta, Dcn, Dek, Dennd2b, Dennd5a, Dlat, Dlc1, Dnaaf9, Dnajc15, Dnpep, Dock9, Dpp7, Dsp, Dusp3, Dynll1,
Eef2, Egln1, Egln3, Eln, Fblim1, Fbln5, Fbxw5, Fhl2, Fkbp1a, Flna, G0s2, Ghdc, Gipc2, Gja1, Gnb1, Gnpat, Gpc1, Gpx3, Gsta2, Gstp1, Guk1, Hadh, Hcfc1r1, Hk1, Hprt1,
Hspa8, Hspb3, Hspb6, Ibsp, Idh3g, Immt, Inpp5a, Itga7, Jup, Kat2b, Katnbl1, Kcna2, Kdelr1, Kdelr2, Kgd4, Khk, Kiaa1191, Lamb2, Lamp1, Lamtor1, Ldha, Ldhal1, Ldhb, Lix1l, LOC685548,
Lrpprc, Ltbp4, Lum, Macrod1, Map4k2, Mavs, Mdh1, Mdh2, Mfge8, Mfn2, Miga2, Mims1, Mknk1, Mlycd, Mmp15, Mpc1, Mpst, Mrfap1, Mrpl11, Mrpl17, Mrps16, Mrps5, Mrps7, Mtus1, Mybpc3,
Myh11, Myh9, Myl3, Ndufa5, Ndufaf8, Ndufb10, Ndufb5, Ndufb8, Ndufs6, Ndufs7, Nek7, Nek9, Nfe2l1, Nisch, Nme2, Nnt, Nomo1, Nr0b2, Obscn, Ola1, Osbpl9, Pabir1, Pacsin2, Pcsk6, Pde4dip,
Pdk1, Penk, Pex13, Pgam1, Pgap6, Phldb1, Phospho1, Pitpnb, Pkdcc, Pklr, Pkp2, Plcg1, Plec, Pnrc1, Polr2f, Popdc1, Ppif, Ppp1cb, Ppp1r3c, Ppp2ca, Ppp2r1b, Prdx1, Prdx2, Prph, Psmc1,
Psme1, Tep1, Pttg1ip, Rack1, Rangrf, Rbbp7, Rbis, Rbm39, Rcan2, Retreg1, Retsat, RGD1561117, RGD1561181, RGD1564906, Rheb, Rpl23, Rpl32, Rps10, Rps15, Rps17, Rps3a, Rps6, Rps8, Rpsa, Rrad,
Rraga, Rreb1, S100a4, Scp2, Sec31a, Serbp1, Serpini2, Shank3, Shmt2, Slain2, Slc12a7, Slc25a3, Slc38a2, Slc4a3, Sltm, Smad5, Smim7, Smpd1, Smyd2, Snw1, Snx3, Sod1, Sorbs2, Sox18, Sparc,
Sparcl1, Spcs3, Sptbn1, Sugp2, Tafazzin, Tfrc, Tgm2, Tle5, Tln1, Tln2, Tmcc2, Tnni3k, Tpm1, Tpt1, Tspan12, Ttc19, Tuba1b, Tubb4b, Ucp2, Ugp2, Uqcrc2, Urod, Vamp4, Vegfb, Vim,
Wdr13, Xpo7, Ywhag, Ywhah, Zfp219, Zfp36l1
